Gene list: CRCGN015_HEPG2_48H:N07
Species: Homo sapiens
Database: Harmonizome dataset Carcinogenome Chemical Perturbation Carcinogenicity Signatures
Description: isobutyl nitrite 96.31 um perturbation at 48 h in HEPG2 (Carcinogenome)
Set type: small molecule perturbation
Association: gene-small molecule perturbation associations by differential expression of gene following small molecule perturbation
Measurement: gene expression by L1000 assay

Increased expression (10):
CXCL2, HOXA10, HDGFL3, HOXA10-HOXA9, MAMLD1, STIL, CXCL3, CXCL1, HOXB9, NDC1

Decreased expression (11):
GNAS TM9SF3 CEBPZ TEX10 CALM2 SLC10A3 YBX1 SRP14 NDST2 TMEM115 SERPINI1
